Compound: MG-132
Species: Homo sapiens
Database: DSigDB
Evidence: expression signature from Connectivity Map microarrays

Down in MCF7 cells (207):
ZBTB14, TRAPPC4, ARID5B, LSM3, MARCKS, MIR4738, PSRC1, B3GNT2, TFAP2A, EFNA1, HILPDA, CCND1, ATF5, MSL1, COA3, PAGR1, MRFAP1L1, ATP5MC1, TUBB, H2BC21, CCNE1, AMD1, PUDP, PIK3R1, F8A3,
IMP3, POLR2L, H2AC6, H2BC9, NDUFB3, C1GALT1C1, PIN4, H2BC10, DPH3P1, RTL8C, SDC4, OPN3, INHBB, PPP1R10, AGR2, CTC-338M12.4, GJA1, ZC3H4, TMSB4X, NFKBIA, H2AC19, F8A2, TCEAL1, H3C10, AMIGO2,
ARL4A, ARPC5, DPM3, TPBG, RAB26, PCP4, MPRIP, ANXA9, MEN1, HLA-DRB5, SLC61A1, DIPK1A, PGRMC2, RBX1, EIF4E, H2BC5, DAZAP2, IQSEC1, IRX5, TACSTD2, TMEM9B, SOX4, SNN, VAV3, H2AC18,
TMEM223, EID1, VANGL1, BRINP3, FJX1, LSM2, HES1, SLC27A3, E2F8, PEX11B, DHRS1, NRP1, ZNF512B, CALM1, DAG1, SPANXB1, TTI2, MCAM, C11orf71, ZNF395, SPANXD, F8A1, PURA, SPA17, SUOX,
ACKR3, GTF2H5, H2BC4, CAMK2N1, LTBP3, ABHD10, GEMIN6, TFPI, TMEM187, HLA-DRB4, TUBB4B, VAMP8, MEAK7, MT1X, OSR2, CD9, MAT2A, LSM7, PSMB10, ANAPC13, ZNF688, ESRP2, SPANXA2, WDR6, NUDT2,
BRD3OS, H2BC8, DKK1, KLF10, SLC2A4RG, ZFP36L2, CALM2, CAV1, GRHL2, PEX2, LDOC1, CALM3, SPTSSA, CLDN3, SULF1, CDKN2C, GATA3, PLK2, JADE2, CLIC3, TAF5, H2BC7, MGP, ECI2, CD24,
B3GALNT1, TUBD1, SPANXA1, CCDC92, LCMT2, ZMYND8, PCYOX1, PKIA, EHD1, NCALD, RHBDF1, NR2F2, H2AX, MRPL34, KHDC4, UGCG, CITED2, LYSET, LRFN4, HMGN4, C6orf120, ANP32A, ANKRD36B, H3-3B, ARL6IP5,
KYNU, NDUFA2, SLC39A8, CRIP2, CENPB, H3-3A, EGR3, NME3, SPANXC, SEMA4C, BAMBI, NREP, MTARC1, H2BC12L, ZNF576, MIR3656, MT2A, ERCC6L, RPA3, HLA-DRB1, PRR15L, PEX11A, H2BC12, SKP2, ASTE1,
REEP5, IRS1, CXCL12, TCFL5, THAP11, HOXC6, H2BC6

Up in MCF7 cells (270):
ABHD3, ABHD4, ABTB2, ADAM17, ADNP2, ADPRM, AEN, AKR1C1, AKR1C2, ALKBH1, ANKRD11, ARFGAP3, ARHGEF2, ARID4B, ARK2N, ASNS, ATF3, ATXN1, AUNIP, AZIN1, BACH1, BAG2, BAG3, BCL10, BMP7,
BRAP, BRF2, BTG2, BTG3, CALCOCO2, CAMSAP1, CARS1, CCDC59, CCNB1IP1, CCSER2, CD55, CDC6, CDKN1A, CDKN2AIP, CEBPB, CEBPG, CHAC1, CHIC2, CHORDC1, CLIC4, CPEB1, CSRNP2, CSRP2, CTH, DCUN1D2,
DDIT3, DDIT4, DNAJA1, DNAJB1, DNAJB4, DNAJB6, DNAJB9, DUSP1, EGR1, EIF1, EIF5, ETS2, ETV5, FAM13B, FAM53C, FAS, FBXO38, FBXO42, FNDC3B, FOSL1, FOXO3, FOXO3B, FUT1, FXR1, FYN,
GABARAPL1, GABARAPL3, GABPB1, GADD45A, GARS1, GCC1, GCC2, GCLM, GDF15, GFPT1, GOLGA6L10, GOLGA6L3P, GOLGA6L4, GOLGA6L5P, GOLGA6L9, GOT1, GRB10, GTPBP2, HERPUD1, HMGCR, HMGCS1, HMOX1, HRK, HSD17B7, HSPA13,
HSPA1A, HSPA1B, HSPA4, HSPA4L, HSPA6, HSPH1, ID3, IDI1, IER5, IFRD1, IL21R, INHBE, INSIG1, IP6K2, IQCB1, ITCH, JMJD6, JUN, KANSL2, KDM4A, KIN, KLF11, KLHL24, KRABD4, LARP4,
LARP6, LDLR, LINC00921, LMO4, LPIN1, LRIF1, MAFF, MAFG, MAP1B, MAP1LC3B, MARCHF7, MDM2, ME1, MEF2A, MICB, MIR612, MOCOS, MORC4, MRPL18, MSMO1, MSX1, MTHFD2, MTO1, MYO10, N4BP2L2,
NAA16, NEAT1, NFIL3, NFYA, NKRF, NOTCH1, NPC1, NPIPA1, NPIPA2, NPIPA3, NPIPA5, NPIPA7, NPIPA8, NUP58, OSBPL1A, OSGIN1, P4HA2, PALLD, PCK2, PER2, PFKFB3, PHGDH, PI4K2A, PIP5K1A, PKD1P1,
PMAIP1, PPID, PPM1E, PPP1R15A, PPP2R2A, PPP4R3A, PRKAB1, PRNP, PRSS8, PSEN1, PSPH, PYROXD1, RAB11FIP1, RAB32, RABGGTB, RB1CC1, RBM48, RCAN1, RGPD3, RGPD4, RGPD5, RGPD6, RGPD8, RIOK3, RND1,
RNF41, RSRC2, S100P, SAT1, SCD, SEL1L3, SERPINH1, SFT2D3, SH2B3, SH3BGR, SIK3, SLC12A7, SLC1A4, SLC25A36, SLC39A14, SLC5A3, SLC7A1, SLC7A11, SMOX, SNHG17, SNORD45A, SNORD45B, SNORD45C, SNRK, SPECC1L,
STK17A, STK38L, TBC1D15, TES, THAP9-AS1, TIGAR, TIPARP, TMEM135, TMEM268, TMEM41B, TMEM97, TNFRSF10B, TNPO1, TP53BP2, TRIB1, TRIB3, TRIM26, TSC22D3, TSPYL2, TUFT1, TULP3, TXLNG, TXNIP, TXNL4B, TXNRD1,
UBBP1, UBBP4, UBC, UBE3C, UBR2, UVRAG, VEGFA, VLDLR, WDR33, YRDC, ZCCHC8, ZFAND5, ZNF195, ZNF26, ZNF263, ZNF267, ZNF473, ZNF79, ZNF821, ZZZ3
